LJP006 LNCAP 3H-PF-562271-10
Homo sapiens, Enrichr library LINCS L1000 Chem Pert

Set type: genes differentially expressed after treatment with a drug or compound
Resource: https://clue.io/

Up-regulated or higher (69):
AGR2, AKR1C1, AKR1C3, ALCAM, ALDH5A1, AMIGO2, ANOS1, APLP2, ASPN, BCL11A, BTN3A2, CDH11, CHST1, COL10A1, COL11A1, COL9A2, COMP, CRIM1, CTSC, CXADR, DNAJC12, EIF2S3, EPCAM, EZR, F12,
FEZ2, FLOT1, HMGA1, IDS, INHBA, ITPRID2, KHDRBS3, KRT7, KRT8, LDOC1, LIMCH1, LTA4H, MAB21L2, MAGEA3, MAP7, MEIS1, MLF1, MYL6B, MYO6, NEBL, NRGN, OSBPL10, P4HA1, PECR, PLCB4,
PLS1, POLG2, RAB31, REEP1, SERPINE2, SFTPB, SLC1A1, SLC26A2, SLC39A8, SMA4, SNAP25, TMBIM6, TMEM47, TPGS2, TPM2, TRIM14, TSPAN13, UNC13B, WDTC1

Down-regulated or lower (100):
ABCA8, ADM, ADRB2, AOC1, ARID4B, ATF3, AURKA, AZGP1, BAMBI, BIRC3, BTG1, BTG2, CANT1, CAPN6, CCNF, CCNG2, CD24, CDC25A, CDC42EP4, CDCA4, CDKN1B, CDV3, CEBPB, CHD7, COL14A1,
CSRP1, DDIT3, DDIT4, DHRS2, DNAJB1, DUSP1, DUSP5, EGFR, EIF5, FABP5, FASTKD5, FOXO1, GADD45A, GATA2, GDF15, GEMIN4, GPER1, GSPT2, HILPDA, HMOX1, HOXA1, HOXA5, ID2, IER2, IER5,
IFI16, IFRD1, ING3, KLF2, LRIG1, LTF, MAFB, MAFF, MARCKSL1, MT1X, MYBL1, MYC, NAMPT, NCK1, NFIL3, NFKBIA, NGDN, NIBAN1, NRIP1, OGN, OLFML3, PFKFB3, PLIN2, PLPP3, PNMA1,
PROM1, PSRC1, PTN, RGCC, RHOB, RHOBTB3, RPP38, S100B, SMAD7, STC2, TCN1, TFF3, TGFBR3, TGIF1, TIPARP, TOB1, TPSAB1, TPSB2, UPP1, WTAP, XBP1, XIST, ZBTB10, ZMIZ1, ZNF217
